# Pitavastatin (Calcium)_CHP-212

Organism: Homo sapiens
Source: Harmonizome dataset Tahoe Therapeutics Tahoe 100M Perturbation Atlas
Set type: drug perturbation
Association: gene-drug perturbation associations by differential expression of gene following drug perturbation
Measurement: gene expression by RNA-seq

Pitavastatin (Calcium) perturbation in CHP-212 cell line (Tahoe Therapeutics)

Increased expression (100):
- HELZ (helicase with zinc finger)
- DDX1 (DEAD-box helicase 1)
- KDM3A (lysine demethylase 3A)
- FNDC3B (fibronectin type III domain containing 3B)
- LPIN1 (lipin 1)
- KMT2C (lysine methyltransferase 2C)
- XPO1 (exportin 1)
- ACSL3 (acyl-CoA synthetase long chain family member 3)
- WAC (WW domain containing adaptor with coiled-coil)
- UBR5 (ubiquitin protein ligase E3 component n-recognin 5)
- GBE1 (1,4-alpha-glucan branching enzyme 1)
- ERO1A (endoplasmic reticulum oxidoreductase 1 alpha)
- KMT2E (lysine methyltransferase 2E (inactive))
- NDRG1 (N-myc downstream regulated 1)
- WSB1 (WD repeat and SOCS box containing 1)
- RHOA (ras homolog family member A)
- DTNA (dystrobrevin alpha)
- PHIP (PHIP subunit of CUL4-Ring ligase complex)
- HSP90AA1 (heat shock protein 90 alpha family class A member 1)
- SSBP2 (single stranded DNA binding protein 2)
- ARID4B (AT-rich interaction domain 4B)
- MARCHF6 (membrane associated ring-CH-type finger 6)
- MLLT10 (MLLT10 histone lysine methyltransferase DOT1L cofactor)
- PKM (pyruvate kinase M1/2)
- PTMA (prothymosin alpha)
- POTEF (POTE ankyrin domain family member F)
- QKI (QKI, KH domain containing RNA binding)
- MSMO1 (methylsterol monooxygenase 1)
- TNKS (tankyrase)
- ELF2 (E74 like ETS transcription factor 2)
- HILPDA (hypoxia inducible lipid droplet associated)
- DDIT4 (DNA damage inducible transcript 4)
- KDM6A (lysine demethylase 6A)
- GOLGA4 (golgin A4)
- ANKRD11 (ankyrin repeat domain 11)
- SREBF2 (sterol regulatory element binding transcription factor 2)
- DYRK1A (dual specificity tyrosine phosphorylation regulated kinase 1A)
- CASC3 (CASC3 exon junction complex subunit)
- EPS8 (EGFR pathway substrate 8, signaling adaptor)
- PTGES2 (prostaglandin E synthase 2)
- WDR43 (WD repeat domain 43)
- MYH9 (myosin heavy chain 9)
- PIAS1 (protein inhibitor of activated STAT 1)
- LMNA (lamin A/C)
- RBPJ (recombination signal binding protein for immunoglobulin kappa J region)
- COPA (coat protein complex I subunit alpha)
- STRN3 (striatin 3)
- NAMPT (nicotinamide phosphoribosyltransferase)
- FAM13A (family with sequence similarity 13 member A)
- DHX9 (DExH-box helicase 9)
- PTK2 (protein tyrosine kinase 2)
- HNRNPH1 (heterogeneous nuclear ribonucleoprotein H1)
- KTN1 (kinectin 1)
- DCAF6 (DDB1 and CUL4 associated factor 6)
- HNRNPA1 (heterogeneous nuclear ribonucleoprotein A1)
- NCOR2 (nuclear receptor corepressor 2)
- TFG (trafficking from ER to golgi regulator)
- PDS5B (PDS5 cohesin associated factor B)
- RNF145 (ring finger protein 145)
- DENND4C (DENN domain containing 4C)
- RPL3 (ribosomal protein L3)
- YTHDC1 (YTH N6-methyladenosine RNA binding protein C1)
- LUC7L3 (LUC7 like 3 pre-mRNA splicing factor)
- HOOK2 (hook microtubule tethering protein 2)
- HMGCR (3-hydroxy-3-methylglutaryl-CoA reductase)
- NCKAP1 (NCK associated protein 1)
- LRRFIP2 (LRR binding FLII interacting protein 2)
- ADAM17 (ADAM metallopeptidase domain 17)
- PIKFYVE (phosphoinositide kinase, FYVE-type zinc finger containing)
- MEMO1 (mediator of cell motility 1)
- CDC73 (cell division cycle 73)
- EIF2AK3 (eukaryotic translation initiation factor 2 alpha kinase 3)
- SLMAP (sarcolemma associated protein)
- RPL17-C18orf32 (RPL17-C18orf32 readthrough)
- CYP51A1 (cytochrome P450 family 51 subfamily A member 1)
- SEPTIN9 (septin 9)
- PSME4 (proteasome activator subunit 4)
- PIK3C3 (phosphatidylinositol 3-kinase catalytic subunit type 3)
- PAPOLA (poly(A) polymerase alpha)
- PPP6R3 (protein phosphatase 6 regulatory subunit 3)
- ANP32A (acidic nuclear phosphoprotein 32 family member A)
- ATP13A3 (ATPase 13A3)
- PPP1CB (protein phosphatase 1 catalytic subunit beta)
- MYOF (myoferlin)
- MMAB (metabolism of cobalamin associated B)
- GALNT2 (polypeptide N-acetylgalactosaminyltransferase 2)
- PPP2R5E (protein phosphatase 2 regulatory subunit B'epsilon)
- FDFT1 (farnesyl-diphosphate farnesyltransferase 1)
- BBX (BBX high mobility group box domain containing)
- DNAJC3 (DnaJ heat shock protein family (Hsp40) member C3)
- HMGCS1 (3-hydroxy-3-methylglutaryl-CoA synthase 1)
- TLK2 (tousled like kinase 2)
- FMNL2 (formin like 2)
- NPEPPS (aminopeptidase puromycin sensitive)
- GPBP1 (GC-rich promoter binding protein 1)
- ELL2 (elongation factor for RNA polymerase II 2)
- SMCHD1 (structural maintenance of chromosomes flexible hinge domain containing 1)
- AKT3 (AKT serine/threonine kinase 3)
- MEF2A (myocyte enhancer factor 2A)
- HNRNPA3 (heterogeneous nuclear ribonucleoprotein A3)

Decreased expression (100):
NRG1, IGF2, LSAMP, AKAP12, SYT1, PTPRD, RBMS3, FMN1, LINGO2, LIMCH1, ZBTB20, NCAM2, MEIS2, GULP1, NALF1, BPTF, EXT1, LGR5, FRMD4A, MAP1B, GPC5, LRFN5, NREP, THSD4, BCAS3,
ANTXR1, DPH6, TCF7L2, MBD5, CPED1, PLAT, KLHL13, TPST1, COL4A5, DLC1, PLEKHA5, SCN9A, SOS1, PCDH9, RNF213, CDH10, MAPK10, TMTC2, SMYD3, PRKCA, N4BP2L2, REV3L, ZNF804A, ATRNL1, GREM2,
IFI16, CADM2, CENPF, HSP90B1, UNC5C, TOP2A, PDE3A, TLE4, TENT5A, FHIT, VCL, PTPRK, MAML2, LIMS1, NBEA, ASCC3, TRIO, LRBA, BMPR2, RAD51B, TAS2R14, DNAH14, MBTD1, BICD1, STXBP5,
PDE4D, ANGPT1, PLCB1, PTPRE, STC1, ST6GALNAC3, CACNA2D1, PARP14, COL3A1, GAPDH, VIM, CACNB2, NPAS2, PLPP1, GLI3, ATM, HSPA5, KCNT2, SLITRK6, B2M, CEP350, PHF3, ITPRID2, IMMP2L, PBX1
